Organism: Homo sapiens
Source: Enrichr library LINCS L1000 Chem Pert
Set type: genes differentially expressed after treatment with a drug or compound
Resource: https://clue.io/

Up-regulated or higher (118):
- MPZL1 (myelin protein zero like 1)
- REEP4 (receptor accessory protein 4)
- ITGA2B (integrin subunit alpha 2b)
- HUNK (hormonally up-regulated Neu-associated kinase)
- PRKCI (protein kinase C iota)
- DSG2 (desmoglein 2)
- PDK3 (pyruvate dehydrogenase kinase 3)
- ALDH9A1 (aldehyde dehydrogenase 9 family member A1)
- NAXD (NAD(P)HX dehydratase)
- CMAS (cytidine monophosphate N-acetylneuraminic acid synthetase)
- MARS1 (methionyl-tRNA synthetase 1)
- ENSA (endosulfine alpha)
- ZRSR2 (zinc finger CCCH-type, RNA binding motif and serine/arginine rich 2)
- NOTCH1 (notch receptor 1)
- KAT8 (lysine acetyltransferase 8)
- PSG3 (pregnancy specific beta-1-glycoprotein 3)
- EI24 (EI24 autophagy associated transmembrane protein)
- NR0B1 (nuclear receptor subfamily 0 group B member 1)
- PRPF4 (pre-mRNA splicing tri-snRNP complex factor PRPF4)
- PCNA (proliferating cell nuclear antigen)
- ZZEF1 (zinc finger ZZ-type and EF-hand domain containing 1)
- IGHMBP2 (immunoglobulin mu DNA binding protein 2)
- ZP2 (zona pellucida glycoprotein 2)
- MOG (myelin oligodendrocyte glycoprotein)
- TAPBPL (TAP binding protein like)
- IGKC (immunoglobulin kappa constant)
- CA12 (carbonic anhydrase 12)
- CHRDL1 (chordin like 1)
- TJAP1 (tight junction associated protein 1)
- ZNF839 (zinc finger protein 839)
- NRXN2 (neurexin 2)
- PRNP (prion protein (Kanno blood group))
- MTA2 (metastasis associated 1 family member 2)
- ZNHIT1 (zinc finger HIT-type containing 1)
- EP400 (E1A binding protein p400)
- ZNRF4 (zinc and ring finger 4)
- CLCNKB (chloride voltage-gated channel Kb)
- SFRP1 (secreted frizzled related protein 1)
- SIGLEC8 (sialic acid binding Ig like lectin 8)
- CPOX (coproporphyrinogen oxidase)
- HSPG2 (heparan sulfate proteoglycan 2)
- CCND2 (cyclin D2)
- WASHC3 (WASH complex subunit 3)
- RBKS (ribokinase)
- CYP2E1 (cytochrome P450 family 2 subfamily E member 1)
- PCBD1 (pterin-4 alpha-carbinolamine dehydratase 1)
- CLOCK (clock circadian regulator)
- KRT5 (keratin 5)
- ITGB1BP1 (integrin subunit beta 1 binding protein 1)
- KDM4A (lysine demethylase 4A)
- RPA1 (replication protein A1)
- NPEPL1 (aminopeptidase like 1)
- RREB1 (ras responsive element binding protein 1)
- DYNLT3 (dynein light chain Tctex-type 3)
- GGT1 (gamma-glutamyltransferase 1)
- ZNF362 (zinc finger protein 362)
- PRX (periaxin)
- CFAP45 (cilia and flagella associated protein 45)
- JPT2 (Jupiter microtubule associated homolog 2)
- NPTN (neuroplastin)
- NR0B2 (nuclear receptor subfamily 0 group B member 2)
- UBR7 (ubiquitin protein ligase E3 component n-recognin 7)
- SPINK2 (serine peptidase inhibitor Kazal type 2)
- YME1L1 (YME1 like 1 ATPase)
- ETF1 (eukaryotic translation termination factor 1)
- TNFAIP8 (TNF alpha induced protein 8)
- ZNF83 (zinc finger protein 83)
- ETS1 (ETS proto-oncogene 1, transcription factor)
- IDUA (alpha-L-iduronidase)
- ALDOA (aldolase, fructose-bisphosphate A)
- MSX1 (msh homeobox 1)
- GNPAT (glyceronephosphate O-acyltransferase)
- WSB1 (WD repeat and SOCS box containing 1)
- ZPBP (zona pellucida binding protein)
- ITPR1 (inositol 1,4,5-trisphosphate receptor type 1)
- ZNF93 (zinc finger protein 93)
- POLR1HASP (POLR1H antisense, pseudogene)
- KLHL9 (kelch like family member 9)
- ABL1 (ABL proto-oncogene 1, non-receptor tyrosine kinase)
- FRS3 (fibroblast growth factor receptor substrate 3)
- ATP1B1 (ATPase Na+/K+ transporting subunit beta 1)
- ZNF821 (zinc finger protein 821)
- ACTL7A (actin like 7A)
- ITSN1 (intersectin 1)
- HSPA1L (heat shock protein family A (Hsp70) member 1 like)
- CPD (carboxypeptidase D)
- STUM (stum, mechanosensory transduction mediator homolog)
- TADA3 (transcriptional adaptor 3)
- CD24 (CD24 molecule)
- DLGAP4 (DLG associated protein 4)
- PGAM1 (phosphoglycerate mutase 1)
- OR10J1 (olfactory receptor family 10 subfamily J member 1)
- BATF (basic leucine zipper ATF-like transcription factor)
- ZNF84 (zinc finger protein 84)
- CRTAP (cartilage associated protein)
- PHKA1 (phosphorylase kinase regulatory subunit alpha 1)
- CTNNAL1 (catenin alpha like 1)
- ARHGAP28 (Rho GTPase activating protein 28)
- TAF4 (TATA-box binding protein associated factor 4)
- SYNRG (synergin gamma)
- CEP76 (centrosomal protein 76)
- KLHL26 (kelch like family member 26)
- NR3C1 (nuclear receptor subfamily 3 group C member 1)
- RPIA (ribose 5-phosphate isomerase A)
- SPICE1 (spindle and centriole associated protein 1)
- AP2B1 (adaptor related protein complex 2 subunit beta 1)
- PPP1CA (protein phosphatase 1 catalytic subunit alpha)
- CXCR5 (C-X-C motif chemokine receptor 5)
- CLEC1B (C-type lectin domain family 1 member B)
- NFKBIB (NFKB inhibitor beta)
- GMNN (geminin DNA replication inhibitor)
- MAPK14 (mitogen-activated protein kinase 14)
- IFNGR1 (interferon gamma receptor 1)
- LMO4 (LIM domain only 4)
- RPAIN (RPA interacting protein)
- ITCH (itchy E3 ubiquitin protein ligase)
- CAD (carbamoyl-phosphate synthetase 2, aspartate transcarbamylase, and dihydroorotase)
- DNMT1 (DNA methyltransferase 1)

Down-regulated or lower (54):
- ABHD5 (abhydrolase domain containing 5, lysophosphatidic acid acyltransferase)
- ADCY2 (adenylate cyclase 2)
- ADCY3 (adenylate cyclase 3)
- ADGRE5 (adhesion G protein-coupled receptor E5)
- AP3D1 (adaptor related protein complex 3 subunit delta 1)
- ARHGAP25 (Rho GTPase activating protein 25)
- ARHGAP32 (Rho GTPase activating protein 32)
- ATP4A (ATPase H+/K+ transporting subunit alpha)
- ATXN7L1 (ataxin 7 like 1)
- B4GALT7 (beta-1,4-galactosyltransferase 7)
- BABAM2 (BRISC and BRCA1 A complex member 2)
- BBX (BBX high mobility group box domain containing)
- BTC (betacellulin)
- BUB1 (BUB1 mitotic checkpoint serine/threonine kinase)
- CALU (calumenin)
- CENPM (centromere protein M)
- CIB2 (calcium and integrin binding family member 2)
- CLDN7 (claudin 7)
- CLXN (calaxin)
- CNOT6 (CCR4-NOT transcription complex subunit 6)
- CNPY2 (canopy FGF signaling regulator 2)
- CPS1 (carbamoyl-phosphate synthase 1)
- CPS1-IT1 (CPS1 intronic transcript 1)
- CPSF1 (cleavage and polyadenylation specific factor 1)
- CREB1 (cAMP responsive element binding protein 1)
- DLK2 (delta like non-canonical Notch ligand 2)
- DRAM1 (DNA damage regulated autophagy modulator 1)
- EDDM3B (epididymal protein 3B)
- EEA1 (early endosome antigen 1)
- EHD1 (EH domain containing 1)
- EHMT1 (euchromatic histone lysine methyltransferase 1)
- EIF3M (eukaryotic translation initiation factor 3 subunit M)
- ELAC2 (elaC ribonuclease Z 2)
- ELOC (elongin C)
- EN1 (engrailed homeobox 1)
- ERN1 (endoplasmic reticulum to nucleus signaling 1)
- ESS2 (ess-2 spliceosome associated protein)
- ETV6 (ETS variant transcription factor 6)
- EVPL (envoplakin)
- GNAT1 (G protein subunit alpha transducin 1)
- GORASP2 (golgi reassembly stacking protein 2)
- HSBP1 (heat shock factor binding protein 1)
- MTFR1 (mitochondrial fission regulator 1)
- NMT1 (N-myristoyltransferase 1)
- NREP (neuronal regeneration related protein)
- PRKAR1B (protein kinase cAMP-dependent type I regulatory subunit beta)
- PUM2 (pumilio RNA binding family member 2)
- REX1BD (required for excision 1-B domain containing)
- SBSPON (somatomedin B and thrombospondin type 1 domain containing)
- SLC2A6 (solute carrier family 2 member 6)
- SSBP2 (single stranded DNA binding protein 2)
- TMED10 (transmembrane p24 trafficking protein 10)
- TOR1A (torsin family 1 member A)
- XBP1 (X-box binding protein 1)

Gene set: CPC002 HA1E 24H-cyclopiazonic acid-10.0
